Organism: Homo sapiens
Source: ChEA3 benchmark signatures
Content: genes that go up after a single transcription factor is knocked out, knocked down or overexpressed (GEO study)

Genes (249):
ABCA4 ABCC8 ABCG2 ACKR4 ACP5 ADGRD1 ADGRF5 AGXT AKAP4 ALOX12P2 AMELX ANGPTL5 ANK1 ANK2 ANKAR AOX1 ARC ASAH2 ATP8A2 B3GALT4 BATF BMP4 BPIFC BRINP2 BST1
CA11 CACNA2D1 CATSPERD CCNA1 CCNB3 CD69 CDH17 CDH18 CERS3 CFAP100 CFHR1 CLCN5 CNN1 CPA3 CSE1L-DT CSMD1 CST1 CST2 CTTNBP2 CX3CL1 CXADR CYP1B1 CYP2A7P1 CYP2S1 DACT1
DDX10 DEFB104B DEFB127 DLL4 DMBT1 DSCAM-AS1 DUSP26 EBF1 EDN2 EGF EGR2 EGR4 ELOA3P EMX2 ETV3L EVI2B EYA1 FAAH2 FAM227B FBLN2 FGF5 FGFBP3 FOLH1B FOSB FREM1
FREM3 FRMD7 FXYD3 GAL3ST1 GARIN1B GCNT4 GJA4 GJA5 GLCCI1 GPR158 GPR19 GSDMA GUCY1A1 GUCY1B1 HAS2 HCG4 HES5 HFM1 HHAT HNF1A-AS1 HOXB8 HOXD1 HTR1D IL1RAPL1 IL22
IL33 INHBB IRS2 KCNA6 KCNAB1 KCNE3 KCNJ13 KCNJ2-AS1 KCNN2 KCNN4 KIF12 KLHL30-AS1 KRT23 KRT37 KRTAP4-8 KRTAP4-9 LBX1-AS1 LCP2 LGALS8-AS1 LHCGR LILRB2 LIN7A LINC00491 LINGO2 LIPT2
LOXL1-AS1 LRATD2 LRRC36 LRRC3B LRRC74B LTF LYPD1 LZTS1 MAB21L1 MAGI2 MAL2 MAOA MARCHF10 METTL27 MFAP2 MICA MSLN MUC5AC MYBPC1 MYL2 MYL9 MYO5B NALF2 NCAM2 NEUROD6
NHERF4 NHS NLGN4X NOSTRIN NPHS2 NPTX1 NR4A3 NSG1 NUAK2 OR4K17 OR51Q1 PARVG PAX6 PCDH9 PCDHB5 PCED1B PDE1C PDGFRB PGLYRP1 PGM5-AS1 PHACTR3 PLCE1-AS2 PLN PLSCR4 PLVAP
POLR1HASP POPDC1-AS1 POU2F3 PPP1R1C PRSS30P PRSS35 PTH1R PYCR2 RAB33B RAB39A RASSF10 RCAN2 REG3A RFX6 RND1 RNU12 SCGB1D2 SCGB3A1 SEMA3G SEMA5B SEPTIN14P20 SERPING1 SIRT6 SIX3-AS1 SLC40A1
SLC45A2 SLC46A3 SLC7A3 SLITRK3 SMIM1 SNCAIP SORBS2 SORCS1 SP7 SPON2 SSBP2 STAT4 STPG2 SYDE2 TAS2R13 TAS2R50 TBC1D30 TBX2 TEC TGFBR3 TIMP3 TLR3 TLR9 TMEM171 TMEM37
TMEM71 TNFRSF21 TNFRSF9 TNFSF10 TNS4 TPPP3 TRIM52-AS1 TRIML2 TRO TRPC5OS TSGA13 TSPAN15 USP27X-DT VHRT WDR88 WNK4 WNT3A XIRP1 ZBTB49 ZMYND12 ZNF287 ZNF41 ZNF599 ZSWIM5

Experiment: FOXP1 KD HUMAN GSE32968 CREEDSID GENE 1809 UP
